CPC014 VCAP 6H-BRD-K83972459-10.0
Homo sapiens, Enrichr library LINCS L1000 Chem Pert

Set type: genes differentially expressed after treatment with a drug or compound
Resource: https://clue.io/

Up-regulated or higher (109):
- ABCD3 (ATP binding cassette subfamily D member 3)
- ACAA2 (acetyl-CoA acyltransferase 2)
- ADAM17 (ADAM metallopeptidase domain 17)
- AKR1C3 (aldo-keto reductase family 1 member C3)
- ALAS1 (5'-aminolevulinate synthase 1)
- ANKRA2 (ankyrin repeat family A member 2)
- APMAP (adipocyte plasma membrane associated protein)
- APOE (apolipoprotein E)
- APPBP2 (amyloid beta precursor protein binding protein 2)
- ARF3 (ARF GTPase 3)
- ARHGAP28 (Rho GTPase activating protein 28)
- ARID1A (AT-rich interaction domain 1A)
- ATXN2L (ataxin 2 like)
- BCAP29 (B cell receptor associated protein 29)
- BCL7C (BAF chromatin remodeling complex subunit BCL7C)
- C1orf116 (chromosome 1 open reading frame 116)
- C1QA (complement C1q A chain)
- C1QB (complement C1q B chain)
- C6orf62 (chromosome 6 open reading frame 62)
- CA12 (carbonic anhydrase 12)
- CACNB2 (calcium voltage-gated channel auxiliary subunit beta 2)
- CALU (calumenin)
- CAPN10 (calpain 10)
- CCKBR (cholecystokinin B receptor)
- CCND2 (cyclin D2)
- CCR1 (C-C motif chemokine receptor 1)
- CDC14B (cell division cycle 14B)
- CDC42BPA (CDC42 binding protein kinase alpha)
- CFH (complement factor H)
- CHMP6 (charged multivesicular body protein 6)
- CHRDL1 (chordin like 1)
- CIZ1 (CDKN1A interacting zinc finger protein 1)
- CLEC16A (C-type lectin domain containing 16A)
- CLEC4A (C-type lectin domain family 4 member A)
- CLN8 (CLN8 transmembrane ER and ERGIC protein)
- CLTA (clathrin light chain A)
- CYP39A1 (cytochrome P450 family 39 subfamily A member 1)
- DDX52 (DExD-box helicase 52)
- DKC1 (dyskerin pseudouridine synthase 1)
- DMTN (dematin actin binding protein)
- DPM2 (dolichyl-phosphate mannosyltransferase subunit 2, regulatory)
- DYRK2 (dual specificity tyrosine phosphorylation regulated kinase 2)
- DYSF (dysferlin)
- EDEM2 (ER degradation enhancing alpha-mannosidase like protein 2)
- EGFR (epidermal growth factor receptor)
- EI24 (EI24 autophagy associated transmembrane protein)
- EIF2B3 (eukaryotic translation initiation factor 2B subunit gamma)
- ENPP1 (ectonucleotide pyrophosphatase/phosphodiesterase 1)
- EPAS1 (endothelial PAS domain protein 1)
- EPS8L1 (EPS8 signaling adaptor L1)
- ESR1 (estrogen receptor 1)
- FGA (fibrinogen alpha chain)
- FOXC2 (forkhead box C2)
- GCFC2 (GC-rich sequence DNA-binding factor 2)
- GHITM (growth hormone inducible transmembrane protein)
- GHR (growth hormone receptor)
- GNAI3 (G protein subunit alpha i3)
- GOLGA1 (golgin A1)
- GTF2H3 (general transcription factor IIH subunit 3)
- H2BC4 (H2B clustered histone 4)
- HEG1 (heart development protein with EGF like domains 1)
- HLA-DMA (major histocompatibility complex, class II, DM alpha)
- HLA-DRA (major histocompatibility complex, class II, DR alpha)
- IGFBP1 (insulin like growth factor binding protein 1)
- IGFBP2 (insulin like growth factor binding protein 2)
- INHBE (inhibin subunit beta E)
- ITPR1 (inositol 1,4,5-trisphosphate receptor type 1)
- KCNS3 (potassium voltage-gated channel modifier subfamily S member 3)
- KIF15 (kinesin family member 15)
- LHCGR (luteinizing hormone/choriogonadotropin receptor)
- LHFPL6 (LHFPL tetraspan subfamily member 6)
- LIG3 (DNA ligase 3)
- MAP2K2 (mitogen-activated protein kinase kinase 2)
- NABP1 (nucleic acid binding protein 1)
- NCR3 (natural cytotoxicity triggering receptor 3)
- NEU2 (neuraminidase 2)
- NFIB (nuclear factor I B)
- NFKBIA (NFKB inhibitor alpha)
- NOTCH1 (notch receptor 1)
- NOX4 (NADPH oxidase 4)
- ODR4 (odr-4 GPCR localization factor homolog)
- P4HA2 (prolyl 4-hydroxylase subunit alpha 2)
- PAGR1 (PAXIP1 associated glutamate rich protein 1)
- PCGF2 (polycomb group ring finger 2)
- PIGF (phosphatidylinositol glycan anchor biosynthesis class F)
- PNP (purine nucleoside phosphorylase)
- PRG4 (proteoglycan 4)
- PRKAR1A (protein kinase cAMP-dependent type I regulatory subunit alpha)
- PRKCQ (protein kinase C theta)
- PSMA7 (proteasome 20S subunit alpha 7)
- PTPN21 (protein tyrosine phosphatase non-receptor type 21)
- RAB3GAP2 (RAB3 GTPase activating non-catalytic protein subunit 2)
- RAD50 (RAD50 double strand break repair protein)
- RASA1 (RAS p21 protein activator 1)
- SERPINA6 (serpin family A member 6)
- SMYD3 (SET and MYND domain containing 3)
- SORBS3 (sorbin and SH3 domain containing 3)
- SPAG7 (sperm associated antigen 7)
- SRCAP (Snf2 related CREBBP activator protein)
- STUM (stum, mechanosensory transduction mediator homolog)
- TAF1A (TATA-box binding protein associated factor, RNA polymerase I subunit A)
- TAF4 (TATA-box binding protein associated factor 4)
- TAX1BP1 (Tax1 binding protein 1)
- TMEM230 (transmembrane protein 230)
- UBR7 (ubiquitin protein ligase E3 component n-recognin 7)
- WSB1 (WD repeat and SOCS box containing 1)
- ZNF586 (zinc finger protein 586)
- ZNF783 (zinc finger protein 783)
- ZNF862 (zinc finger protein 862)

Down-regulated or lower (68):
ABHD17A ACHE AKR1C1 AKR7A3 AKT1 ARHGAP15 ATP2A3 ATP7A AURKA BMP7 CABIN1 CALM1 CALU CAPZB CASP3 CD84 CHD3 CHD9 CHRNA4 COMT COPB2 CROCC CTTN DGKA DIRAS3
DPP6 DSP DTNA EED EIF1 ELK4 EPRS1 FBP2 FBXO11 FKBP4 G6PC2 GNPDA1 GPR161 GUF1 HLA-DRA HMBS HNRNPH2 IFI44L KARS1 KCNJ13 KCNJ14 MACF1 MRPL19 NAV2 NPC1
NPR2 NUP210 NUS1P3 P2RY13 PAFAH1B1 PDE4DIP PIGB PTPRK RECK RFX5 SCP2 SHB SLF2 SMNDC1 SPATA6 TAFAZZIN TMEM242 TRAPPC6A
